A549 MK-5108 1ΜM 24H
Homo sapiens, Enrichr library Sciplex Drug Perturbation Signatures 2025

Set type: genes differentially expressed after treatment with a drug or compound
Resource: https://jaspar.elixir.no/

Up-regulated or higher (500):
FAT1, PRKX, NEDD4L, STEAP2, GCLM, SF3B3, CORO1B, OSBPL1A, SPTAN1, ITGB1, TMEM87B, VMP1, MGST3, ROCK2, ABCG2, PLEKHA7, MYH9, RPL7, USP12, YES1, PSMA1, SLC12A2, MRPL12, ARMC9, ACBD6,
PKN2, DIPK2A, CA12, SPOP, ITPKC, CCNG1, RPS13, PCBP2, PSMD1, PRSS23, TMEM178B, UBA1, LMAN2, CXXC1, RPL39, RBM47, RRBP1, DIPK1A, STAM2, RFK, MSI2, PFKP, IGSF11, PRRC2C, ASTN2,
WDR11, PAPPA, TSKU, RCN1, TMSB10, SLC67A1, NDUFS4, RPS19, SHC1, SRGAP2, LRPAP1, CUL5, TRIML2, EIF2AK1, KIF13B, NAT14, EDF1, PRAG1, UGGT2, CLU, RNASEK, LDAH, ACACB, SETX, MAPK6,
CMIP, CBR1, AKR1C2, PDXK, NTS, SLC25A1, KPNA6, CST3, RPS9, KIAA0586, MAML3, DCTN4, FBXO16, TKT, DNAJB14, SYCP2, SORT1, ATP11C, FLNA, SMURF1, ECHDC2, HEATR1, PNKP, TALDO1, SLC7A11,
MAGT1, DUSP4, VCL, ARHGEF3, TPI1, GLIS3, ALDH1A1, PAK4, TNFRSF1A, POLH, ARHGAP12, PITPNC1, ATP5F1B, POFUT3, LGALS3BP, KYNU, ATP1A4, FGD4, TP63, UQCRQ, USP9X, ARHGEF12, VAC14, R3HCC1L, RPL37,
TP53INP1, RPS27L, MPP2, ANAPC16, LAMP2, DPY19L1, FADS2, BLVRB, RPS27A, GSTP1, TSPAN15, NBAS, MPG, ERH, CUEDC1, TNFRSF10B, FBXL7, GULP1, H3-3B, TGFBR2, EIF5AL1, BAZ2B, AKAP9, NUDCD3, UBR4,
SOCS4, PCDH9, PLEC, SERPINH1, CCND3, TFRC, DENND4C, PDGFD, SNAPC3, ABTB3, EVA1C, ARL6IP5, AFF1, C2CD3, EXOC2, CCDC125, BSG, CARS2, GPRC5A, TOB1, KCTD20, WWC1, FLOT2, AREL1, TMED3,
FAM13A, SPCS3, AREG, TOMM22, HSP90B1, RPL12, CSGALNACT1, FTL, SLC12A6, ADGRG6, TOP1, MACF1, UCHL1, KRT19, CAPN1, PGRMC2, TBC1D5, ASCC3, RPS5, GPX2, UBB, AHNAK2, CAPNS1, HDAC8, TXNRD1,
SUCLA2, ANKLE2, KIF3C, PTBP1, KRT18, ZBTB20, SHLD2, SSBP1, KRT4, CYP4F3, DYNC2H1, PPP6R3, COA3, S100A10, SCFD2, SESN2, TIMP2, RPLP0, APBA2, LHFPL2, CCT3, CACNB4, GPC1, NOP2, CASK,
DSG2, CDPF1, ARMH1, SERPINE1, MGAT5, SLC38A10, TOP2B, MAGI3, SPAST, SIL1, UBQLN1, AKR1C3, NHSL1, MYO10, CDC50A, CBX3, PDE7B, ANKRD27, FAM174B, CPNE4, DNM3, ACOT9, TLN1, METTL2A, RBM26,
CAPZB, ALDH3B1, MAP7, UBE2H, RRP36, PIGM, HMGA1, SFTPA2, KDM4B, RPS6, PHB2, PTPRJ, ITPA, MVP, SLC17A5, CMBL, PNPLA8, HEXIM1, XRCC5, RAB7A, OAS1, UBL4A, FLRT3, PHF20L1, RPL37A,
NCOA7, PRKAR2A, ANXA1, CLDN2, PLAAT3, ARPC2, POLR1A, GPC6, GDI2, HECW1, LAS1L, ARL15, KRT7, MYH14, ORC4, COX6A1, MLEC, CACNA2D1, KIFC3, INHBB, POLG2, SFT2D2, PRKAA1, RAB10, METTL8,
JUP, CYFIP2, PPP3CA, DNAJA1, SHOC2, IMMP2L, NQO1, RPLP1, HSD17B12, GCNT2, OST4, TNS3, EFTUD2, NCOA3, ANXA4, IFNGR1, RPS7, ATP2A2, EPRS1, RPL27A, CHORDC1, MYOF, NTPCR, RAD23B, PPP4R3A,
DDB2, RTN3, TRIP4, CTSD, TNFRSF10D, NRCAM, APRT, FILIP1, KMT2C, CLCN3, PKM, ULK4, MYO1B, DZIP1, ACYP2, UBR1, TMED2, RMP64, RGS20, EHD1, USO1, ELF3, LRCH1, ZC3H3, PROCR,
GALNT15, ATRAID, FBXO22, SIK3, RHOQ, RPS11, VDAC2, PSD3, GAPDH, MAP3K1, ANXA2, GALM, CTSB, DENND1A, MGST1, TRNP1, STAT1, CELSR1, CHPF, S100A6, SLC39A11, ZC3H14, PM20D1, RPS23, TMBIM4,
DIAPH2, ADAM10, ALDH3A1, OSBPL3, GDF15, TM7SF3, PTMS, NAMPT, SIPA1L3, ADAM9, SETBP1, MAF1, RNF213, PGRMC1, ITPRIP, CCDC198, ACO1, HKDC1, ENO1, ANKRD30A, SOX9, SF1, WWTR1, CYB5B, ZFP36L2,
FTH1, ITGB4, INVS, RIC1, CALR, PLCH1, HUWE1, ERC2, KIAA0319, MICU1, VPS41, LYPLA1, EIF2S2, ARMH3, RESF1, MPDU1, RELA, TXN2, TM4SF1, PTK2B, PHPT1, PON3, PSMF1, ERGIC2, IL18,
RPL18, CHD6, TBC1D19, EIF3K, TGOLN2, GDPD5, SLC35B1, UBE2E1, BCL2L1, TNFRSF10A, CLTC, LEPROTL1, LDHB, ZRANB3, EPC1, CAPN2, MBD5, TRAPPC9, VCAN, MBTPS1, GCNT3, PLD5, NSA2, LRP10, DAD1,
MAGED1, UNC93B1, VPS13D, SMAD5, RPS17, MFSD11, LARP1, MDM2, GOLM2, RPLP2, SERP1, RNF217, LRP5, APLP2, AURKAIP1, TMEM131, AP2B1, MEGF9, DPEP3, KRT8, RPS8, PPIB, PCNX2, RPS29, STX6,
IKBKB, SEC31A, ITPRID2, SLC2A1, XPR1, THSD4, RANBP2, PLXNB2, MYEOV, FZD9, HNRNPA1, LOC112694756, EPDR1, MAP3K14, RPL19, EXOC4, ALCAM, TAF7, VSIG2, POLR2L, S100A4, PLCB1, TMCC1, DSPP, VPS18

Down-regulated or lower (500):
AARS1, ABCC1, ABCC3, ABHD2, ABL1, ACACA, ACTN4, ADAR, ADCY8, ADCY9, ADGRA3, ADNP, AGAP1, AGO2, AHCTF1, AHI1, AK8, AKT3, ALG8, ANK3, ANKIB1, ANP32A, ANTXR1, AOPEP, AP1M2,
AP3B1, APBB2, APP, ARFGEF1, ARFGEF2, ARHGAP11B, ARHGAP21, ARHGAP26, ARHGAP35, ARRB1, ASAP1, ASAP2, ASPM, ATF6, ATP2B1, ATXN2, BAIAP2L1, BCLAF1, BICC1, BIRC5, BIRC6, BMPR1B, BMPR2, BNC2, BPTF,
BRCA1, BRD10, BRD4, BRIP1, BRWD3, BTBD9, CACNA1D, CALCOCO2, CALD1, CAMKMT, CAMSAP2, CASP8AP2, CAV1, CBX5, CCDC91, CDC27, CDC42BPA, CDK13, CDKAL1, CENPF, CENPP, CEP112, CEP350, CHD8, CLASP1,
CLIP4, CMSS1, CNKSR3, CNNM2, CNTN1, CNTNAP3B, COA1, COASY, COL4A4, COL4A5, CORO1C, CP, CPLANE1, CPSF6, CPSF7, CPT1A, CREB1, CREBBP, CRK, CRTC3, CSDE1, CSE1L, CSNK2A2, CUL1, CUX1,
CYP24A1, DCAF10, DDB1, DDX46, DEK, DHDDS, DHX36, DIAPH3, DIP2B, DIS3L2, DNAAF9, DNAJC5, DNM1, DYM, DYNC1LI2, DYRK1A, ECT2, EEF1D, EEF2, EGLN1, EHMT1, ELF2, EML4, EMP2, EP300,
EPB41, EPB41L1, EPN2, ERBIN, ERC1, ETF1, EXOC6, EYA3, EZR, FAF2, FAM193A, FANCA, FANCC, FBXL17, FBXO17, FBXO42, FCGBP, FCHSD2, FIGN, FLNB, FN1, FNBP4, FOXN2, FOXP1, GABRB3,
GALNT10, GATAD2A, GATAD2B, GEN1, GFPT1, GJD3, GLYR1, GMDS, GNAS, GNB5, GNPDA1, GOLGA4, GOLM1, GPATCH8, GPHN, GPR107, GPRIN3, GRAMD1A, GRAMD1B, GSE1, GSK3B, GSR, HACD2, HCFC1, HDGFL3,
HERC4, HIBADH, HIP1, HLCS, HM13, HNRNPF, HNRNPUL1, HSPD1, IARS1, ICE2, IDE, IGF2BP2, IL6ST, IMMT, IPO9, ITFG2, ITGAV, ITSN1, JMJD1C, KANK1, KANSL1, KCNT2, KDM2A, KDM3B, KHDC4,
KIAA0319L, KIAA1671, KIF18A, KLF6, KLF7, KLHL22, KLHL5, KNTC1, KPNA1, KPNA2, KPNB1, KRT81, LAMB1, LARGE1, LCOR, LIN9, LPGAT1, LRBA, LRPPRC, LRRFIP2, LSM14A, LTBP1, LTBP4, LUC7L, LUC7L3,
MACROD2, MALT1, MAP1B, MAP3K3, MAP4K3, MAP4K5, MAVS, MCM9, MED13, MED13L, MELK, MIS18BP1, MKI67, MKLN1, MLLT6, MLPH, MLXIP, MORF4L1, MPHOSPH9, MTCL2, MTUS1, MUC5AC, MUC5B, MYADM, MYCBP2,
MYO18A, MYO19, MYO1D, MYO9A, NAA25, NAA50, NAP1L1, NCAPG2, NCKAP5, NCOA1, NCOA6, NCOR1, NEDD4, NEO1, NETO2, NFATC2IP, NFIA, NFX1, NIPSNAP2, NOLC1, NOP58, NOSTRIN, NPAS2, NPLOC4, NR1D2,
NR4A1, NRG1, NRIP1, NSD2, NSMCE4A, NUCKS1, NUFIP2, NUP107, NUP153, NUP210, OPHN1, OSBPL10, P3H4, PABPC1, PACS1, PALLD, PANK3, PAPOLA, PAQR5, PARD3, PATJ, PAWR, PBRM1, PCDHB16, PDE10A,
PDE1C, PDE3A, PDE4B, PDE7A, PDE8A, PDS5A, PER2, PGAP1, PGM2L1, PHF14, PHLPP1, PHTF1, PI4KA, PICALM, PITPNA, PLAUR, PLCB4, PLIN4, PMEPA1, POC1B, POLA1, POLK, PPP1R21, PPP1R9A, PPP2R5E,
PPP4R1, PRC1, PRDX1, PRKAR1A, PRKCA, PRKD2, PRKD3, PRKDC, PRPF3, PRPF8, PSEN1, PSME3IP1, PTBP3, PTCD3, PTGES3, PTGR1, PTK2, PTPRA, PTPRF, PTPRG, PTPRK, PUM2, PUM3, PYGB, QSER1,
R3HDM2, RAB11FIP1, RAB11FIP3, RAB2A, RABGAP1L, RALGAPA1, RAP1GAP2, RAPGEF1, RAPH1, RARRES1, RASAL2, RB1CC1, RBBP8, RBL1, RBM39, RBM6, RERE, RHEB, RHOBTB1, RHPN2, RNF216, RPH3AL, RPS14, RPS6KA3, RPTOR,
RSF1, RTN4, RUVBL2, SCAF11, SCAF8, SCD, SCMH1, SEC16A, SERBP1, SERINC5, SESTD1, SET, SFI1, SFXN5, SH3D19, SH3KBP1, SHANK2, SHLD1, SLC1A5, SLC23A1, SLC25A2, SLC35F3, SLC38A1, SLC38A2, SLC38A9,
SLC4A7, SLC71A2, SLC7A5, SMC4, SMIM14, SMIM44, SNRNP70, SNRPB, SNTB2, SNX1, SPIDR, SPTBN1, SPTLC2, SRBD1, SRFBP1, SRGAP1, SRP54, SRRM2, SSR3, ST3GAL2, ST6GAL2, STAG2, STAT3, STK24, STK39,
STXBP5, SUMF1, SUPT5H, SVIL, SYAP1, TACC1, TACC2, TBC1D4, TBC1D8, TBL1X, TBL1XR1, TCERG1, TCF12, TCF7L2, TEAD4, TESC, TFDP2, TFPI, THSD7A, TLK1, TLK2, TMEM165, TMEM87A, TMTC2, TNRC18,
TNRC6A, TOP2A, TOP6BL, TPD52L1, TPM1, TPM4, TPX2, TRERF1, TRIO, TRIP12, TRPM7, TTC28, UBA2, UBE2K, UBE2R2, UBE3C, UBTF, UBXN4, UNC13B, USP25, USP32, USP33, USP34, USP36, USP47,
USP48, USP54, VAPA, VDAC1, VPS13A, VPS51, WDFY3, WDHD1, WDR62, WWOX, WWP1, XPO1, YWHAG, YWHAQ, YWHAZ, ZC3HAV1, ZCCHC7, ZDHHC20, ZFAND6, ZMYM2, ZNF148, ZNF609, ZNF638, ZNF710, ZSWIM6
